Gene list: CPC006 RMGI 6H-b675700.cdx-0.04
Species: Homo sapiens
Database: Enrichr library LINCS L1000 Chem Pert
Set type: genes differentially expressed after treatment with a drug or compound
Resource: https://clue.io/

Up-regulated or higher (84):
ADH5, AKAP8L, AKR1C1, AMT, AMZ2, ANAPC5, ANXA2P1, ANXA2P2, APRT, ASXL2, ATG9A, ATP6V1E1, BSPRY, BTNL3, C5, CAPZA2, CAT, CCDC92, CCHCR1, CCND1, CCND3, CDHR1, CLDN18, CORO1A, CPNE6,
CPOX, CRB1, CREB3L1, CRTC3, CRY2, CSHL1, DCTD, DDX19A, DICER1, DNAI2, DNAJA3, EDA, EHD1, ERAP1, ERLIN1, F11R, FXR1, GAPDH, HDC, HSP90B1, HSPH1, IGHM, ITGA10, ITGB4, KCND3,
KLHDC10, LGALS4, LOXL1, LST1, MATCAP2, MVP, NALF2, NDUFS3, NPHS1, NREP, NTRK2, OSGIN1, PHGDH, PHKB, PKP3, POU4F2, PPP2R5A, PROM1, PTK2B, PTMA, PTPRJ, RAB11B, RAB11FIP2, RAI14, RITA1,
SLC25A14, TACC2, TNFRSF25, UBE3B, UBQLN2, UBR7, XYLB, ZNF287, ZNF586

Down-regulated or lower (80):
ZNF83, CD7, CHIC2, ASB1, AFF1, COPS7B, ST3GAL6, EFCAB11, CHL1, IGFBP1, CEP85, EPM2A, GFAP, SPAG7, HOOK1, CUL4B, CHRNG, ANO10, CA4, NR2F6, IGF2R, ASCL1, SHTN1, COPS8, PNLIPRP2,
KHDRBS3, ABCC6, EBP, ACTN2, DNAJC4, HDAC6, WSB1, CTTN, RRP1B, ITFG2, MYL9, HEATR1, KAT7, ACKR4, CADM4, EPAS1, ITIH4, CD4, CD164, RARB, BAD, IQGAP1, ADCY9, DNAJA2, CHKB,
PMPCA, IKBKB, CACNB1, ADK, PRY, FLJ42627, NRG1, FERMT2, EPS8L2, DNAH6, CUL9, PWP1, RAP1GAP, ITGB3, CRK, KCNA3, ACOT7, ARHGAP33, NCK2, ACHE, ADAP2, CASP1, COX7C, ZNF821, CCZ1,
ATF5, CAP2, STAT5B, HBB, CFAP68
